Organism: Homo sapiens
Source: Enrichr library Gene Perturbations from GEO
Set type: genes differentially expressed after knockdown, knockout, mutation or overexpression of the named gene
Resource: http://www.ncbi.nlm.nih.gov/geo/

Up-regulated or higher (335):
ACAT2, ACTA2, ACTB, ACTC1, ACTG1, ACTG2, ACTN1, ACTR3, ADAM9, ADGRG6, AKAP12, AKR1B1, ALCAM, AMOTL2, ANKRD1, ANP32B, ANXA1, ANXA2, ANXA2P2, AOPEP, ARF4, ARID5B, ARPC2, ARPC5, ATF4,
ATP6V1E1, ATP6V1G1, BAMBI, BEX3, BLOC1S5, CALM2, CAP1, CAPN2, CARS1, CASK, CAV1, CAVIN1, CCN1, CCN2, CCNB1, CCND1, CCND2, CCT2, CCT3, CCT4, CCT5, CCT7, CD63, CD9, CDK1,
CDK2AP1, CDKN1A, CFAP20, CHD1, CIAO2B, CKAP4, CKS1B, CLIC1, CLTC, CNN3, COL2A1, COLEC12, COLGALT2, CORO1C, COTL1, COX8A, CPE, CSRP1, CSRP2, CSTB, CUTA, CXADR, DAD1, DBI, DCTPP1,
DDAH1, DDX21, DHCR24, DOK5, DSG2, DSP, DSTN, EEF1B2, EIF2S2, EIF4A1, ELMO1, EMG1, ENO1, ENPP2, EPB41L2, EPB41L3, ETF1, FABP5, FAT1, FAU, FDFT1, FDPS, FERMT2, FHL1, FHL2,
FILIP1L, FN1, FSTL1, FTH1, FTH1P5, FTL, FZD2, GALNT7, GARS1, GJA1, GNAS, GNB1, GNB2, GNG11, GNG12, GNG5, GPM6B, GPX1, GSTO1, GSTP1, GTF3A, GYG1, HACD1, HINT1, HLA-A,
HLA-B, HLA-C, HMGCS1, HNRNPAB, HSP90AA1, HSP90B1, HSPA5, HSPA8, HSPD1, HSPE1, IARS1, ID3, IDI1, IER3, IFNGR2, IGFBP3, IGFBP5, IL13RA2, ILF2, IRS1, IRS2, ISG15, JPT1, KIF20A, KRT18,
KRT8, LAMB1, LAMP3, LASP1, LDB2, LDHB, LIMA1, LIN28A, LITAF, LOC728392, LSM7, LYPD1, MAFB, MCM7, MEIS1, MEST, MIF, MLEC, MLLT11, MMP2, MORF4L2, MRPL12, MRPL15, MRPL18, MRPL3,
MRTO4, MSMO1, MTCH1, MTCH2, MTHFD2, MXRA7, MYD88, MYH10, MYL12A, MYL12B, MYL6, MYL9, MYOF, MZT2A, NACC2, NAE1, NARS1, NAV2, NDUFA13, NDUFAB1, NDUFB4, NDUFS5, NDUFS6, NETO2, NHP2,
NID2, NKX2-2, NME1, NOP10, NREP, NRIP1, NUAK1, P3H2, PALLD, PALM2AKAP2, PCBP1, PCOLCE, PDGFC, PDIA6, PDLIM1, PEA15, PFKP, PFN2, PGAM1, PLOD2, PLS3, POMP, PON2, PPIA, PPIB,
PPP1R14B, PPP4R1, PRC1, PRDX1, PRDX4, PRDX6, PRMT1, PROM1, PSMA3, PSMA6, PSMA7, PSMB5, PSMB6, PSMD1, PSMD14, PSMD8, PSME2, PTBP1, PTTG1, PTTG1IP, PTX3, PXDN, RAB31, RAB5IF, RAC1,
RAI14, RAN, RAP1B, RBM7, RBMS1, RBP1, RCAN2, REXO2, RFTN1, RGS5, RHOBTB1, RND3, RPL35, RPN2, RPS19, RPS26, RPS27L, RRM2, S100A10, SDC2, SEC13, SEC61B, SEC61G, SEMA3C, SERPINF1,
SERPINH1, SH3BP4, SHC1, SLC20A1, SLC38A1, SLC38A2, SLC39A14, SLC7A11, SLC7A5, SLIRP, SLIT2, SMS, SNX7, SOWAHC, SPARC, SPATS2L, SPOCK1, SPP1, SRM, SRSF2, TAGLN, TARS1, THBS1, TIMM13, TIMM8B,
TIMP1, TMEM100, TMEM158, TMEM97, TMSB10, TMSB4X, TNS3, TPM1, TRIAP1, TRIP13, TUBA1B, TUBA1C, TUBB, TUBB6, TXNRD1, TYMS, U2AF1, UBC, UBD, UBE2C, UBE2E1, UBE2S, UFC1, UGP2, UQCR10,
UQCRFS1, USP14, VCL, VIM, WDR1, XRCC5, YARS1, YWHAZ, ZNF532, ZNF706

Down-regulated or lower (265):
INA, PCNA, ENC1, NDUFB1, RPL23, IPO7, MATR3, RPL9, PNRC2, RPS15, RPLP0P6, H3P6, RPL10A, PEBP1, NXN, CCNG1, SKP1, OLA1, LUC7L3, DLL3, SLC35E2B, RPL3, H1-10, HNRNPA1L2, HMGB2,
TSPYL1, SLC25A5, NR2F2, ACKR3, SPG11, MORF4, PCDH8, JAM3, UBA2, RBMX, RWDD1, EIF1B, PGD, TLE4, ACTL6A, IFITM2, ENY2, EIF3L, PKIA, FZD10, MKNK2, TTYH1, RPL36A, QARS, EFNB2,
MIR1244-3, EIF4A2, COX6A1, JAG1, ZIC1, CS, HOXA2, SOX3, EDNRB, HTRA1, CALM1, CRABP1, CDKN1B, PKD1P1, BTG1, HNRNPH1, IMPDH2, RPL13, PRSS23, RPL28, GOLGA6L5P, TMEM123, RPL5, CAMLG, NES,
GAPDH, TNPO1, RPS18, ABAT, RCBTB2, IRX5, COX7A2, GLI3, LTA4H, PABPC4, PSIP1, NIPSNAP2, RPLP1, GSTA4, ATP5PF, VCAN, GLDC, COL1A2, MICU2, TMSB15A, EIF3E, SLC6A10P, RPS20, RPL4, WDR82,
CKB, NOP53, NR2F1, SOD1, MORF4L1, LBR, INSM1, CTNNB1, SOX11, PBX1, ODC1, TXNIP, UBQLN2, RPL34, OAT, HNRNPA1P10, ZBTB18, HERC2P9, NET1, LGR4, ZNF423, MARCKS, HMGCR, ARGLU1, TSPAN13,
TRMT5, TUBA1A, CSPG5, GPX4, STMN2, RPLP0, KIF5C, RTL8C, PABPC3, NAP1L1, SARAF, CDKN1C, TAF10, DDX5, COXFA4, HS3ST3A1, ID4, TUBB2B, EEF2, HNRNPA2B1, SRP9, WNT5A, RPL30, COX5A, PIK3C2B,
IFITM3, CLNS1A, TAGLN3, PBX3, PIK3R3, PRKAR1A, NMU, CD24, ACADM, TRIM24, AUTS2, MAT2B, MAP1B, PLP1, HMGN2, WASF1, RPL17, RPL31, UQCRB, DCXR, H2AZ2, EEF1D, TSPYL4, SOCS2, LRIG1,
DEK, FGFR3, PTCH1, YWHAQ, DDR1, UBA1, TRIM8, TPT1, SRSF11, NDFIP1, RCN2, TAF7, MARCKSL1, RPL26, SLC25A3, SLC6A8, PPP1CC, POU3F2, RTN3, BNIP3L, FKBP3, CFL1, GNG10, H2BC5, GDI1,
RPS27A, PAX6, DHFR, DCTN3, TOMM20, H2BC12, RPS25, DTX4, RPL14, RPL27, RPS27, RPL22, HOXB2, TMEFF1, RPL12, PRKRA, LDHA, RPL36, HNRNPA0, NSA2, KIF1B, CIRBP, RPS8, LOC728825, METTL9,
NBPF15, GAS1, RPS15A, LRPPRC, TRIM28, FZD7, DPYSL2, RLIM, ANOS1, CRMP1, MAD2L1, MRPS27, CNIH1, PTPRZ1, RPL11, NBPF10, PHB2, C2CD5, DPYSL3, TOX3, ARL4A, ARL6IP1, SLC2A1, SOBP, CBX1,
RPL37, MEIS2, DCX, RPL29, SLC25A6, RPS5, RPS16, RPS3, ATP5PD, PABPC1, H2AC25, YTHDF3, NELL2, BTF3, CCNI

Gene list: LRRK2 Gly2019Ser (G2019S) mutation knockin human GSE36321 sample 1688
Study: GSE36321
